Organism: Homo sapiens
Source: Harmonizome dataset LINCS L1000 CMAP CRISPR Knockout Consensus Signatures
Set type: gene perturbation
Association: gene-gene associations by differential expression of gene A following perturbation of gene B
Measurement: gene expression by L1000 assay

Increased expression (249):
CD9, IL7R, CDKN1B, NVL, IGFBP2, ANXA3, AMIGO2, CCL5, ADIRF, CXCL9, DEGS1, NXN, EFEMP1, MEIS2, ABCC4, JCHAIN, JADE3, TLCD3A, AUTS2, GZMK, PPBP, ID1, LDOC1, DCXR, AKR7A2,
SCNN1A, CLC, APOBEC3G, CSF2RB, DIPK1A, PBX1, KAZN, PDGFRA, CACNA2D2, CST7, NTS, CD320, ARHGAP29, GSTM3, SDC4, BCAT2, NETO2, FOLR1, SMAD6, SMC1A, PSPH, P3H2, DDAH1, NLRP2, TPM2,
RAD51AP1, DNAJA3, G3BP1, CLU, GBP1, PDGFC, APOBEC3B, RASGRP1, ITGAE, COL4A5, CLEC11A, TARP, MYBL1, ACSM3, PF4, HAS2, GALNT1, SLC16A5, PLAAT4, CHI3L1, DLK1, NR2F1, GCA, DCK, RAB20,
GINS1, GZMB, LOX, CHKB, NKG7, SLC3A1, TOB1, ADD3, HMGN4, DHCR24, FKBP14, APMAP, CYP4B1, CTNND1, METRN, TAGLN, GFOD3P, NEK2, SLC6A8, MAD2L1, ENC1, PIR, PLCB1, PRPF4, PRKD1,
PRKCI, MANSC1, GAS1, PPP1R3C, CCP110, GMPR, IKZF1, SCGB2A1, NADK, HSDL2, EXT1, P3H4, SEPTIN10, SMCO4, PAK1IP1, MFAP2, NMT2, PRDX2, CCNB2, FOXM1, PITX3, TMPRSS4, GZMA, CD2, KIF20A,
FST, MACROD1, PRSS8, STON1, FTO, FLNA, NPM3, MS4A3, RLIG1, ITK, PLEK, PSTPIP2, SCGB1D2, SPINT2, CD8A, GZMH, NQO2, PLSCR3, COMP, PDIA3, ADAM9, FGFR3, XCL1, PRKCZ, GNLY,
PRSS21, CDCA4, VEGFB, LGR4, RMI1, ACTN1, RTN2, CPA3, CALR, NRGN, PRF1, PCCB, MACIR, NSL1, NELFB, ERLIN1, TSNAX, PRPS2, NINJ2, FBP1, LEPR, PDLIM7, NANOG, C7, WT1,
MYL9, RIN2, ECT2, BRD3OS, KRT8, CDC7, OSBPL8, FBN1, AKR7A3, DIXDC1, CDH1, AGTR1, LAPTM4B, BANK1, SOX17, IARS2, ITGBL1, NDUFA7, SIRT3, TAX1BP3, PNKP, COL4A3, GNPTAB, GSTT2, WLS,
NIPSNAP2, KCNJ15, TMEM14A, NEDD9, CXCL10, SLC14A1, MDK, MCTP1, TNNT1, RCAN1, GUCY2C, PAWR, SMS, LRRC17, TMSB15A, LIMCH1, FBLN1, PPP1R13B, ALCAM, PKP2, AP1M2, NBL1, WNT5A, QKI, OIP5,
PNPLA6, SMC5, CRIP2, BIRC5, TIMM22, TPM4, SPOCK1, ANO3, SLIT2, SOAT1, EREG, KIF18B, PBX3, ALDH4A1, MEX3D, AURKB, CCNF, KRT18, BASP1, DBF4, CAVIN1, ALPL, ELOVL6, CRIM1

Decreased expression (249):
CXCL8, AKR1B10, OXA1L, GNAS, FCGBP, HSPA1A, AQP1, MX1, RPS4Y1, KLF4, IGFBP5, TSPAN7, FABP7, KYNU, KDM5D, CASP10, MEF2C, TNC, DDX42, ALDH1A1, EDN3, ABHD6, HSPA6, SERPINA3, SELENOP,
TFF1, EIF1AY, GCNT3, IFI27, LMO2, AKR1C2, CHGB, CYP26B1, MAFB, KRT6A, KLF6, USP32P2, DDX11, CLEC2B, BEX4, AKR1C1, EPB41L3, FBXW7, NRN1, EGR1, PI3, NEAT1, STC1, MYO1B, DHRS9,
SLC6A14, PCDH9, CEACAM5, FOSB, RCBTB2, SERPINB4, IL13RA2, TXNDC9, SPRR2B, COL15A1, TUBB2A, UCP2, SPRR1B, CEACAM6, SPATS2L, SCD5, MTUS1, XPO7, DEFB4A, S100A7, REG1A, SATB2, PROM1, A2M, LAMC2,
CD14, S100B, HMBOX1, ISG20, REG3A, SMPDL3A, ECM1, PPP1R15A, CPVL, ITGA6, MS4A6A, CXCL2, CADM1, RSRC2, MAP1LC3B, C3, RRAGD, INAVA, CLCA1, CD93, CYBA, PMAIP1, CXCL1, NEU1, ZIC1,
BAG3, MGP, LIF, ADAMTS5, SNHG32, FMOD, TNFSF10, BLTP2, MCM2, EMP1, EGR3, CALCOCO2, SUN1, RNASET2, DEFA5, SLC46A3, BBOX1, TMEM176B, HSPA8, TSPAN8, MUC5B, CPE, CREB3L2, MLXIP, TNFRSF10B,
PLA2G2A, HSPH1, NCOR2, CD55, SPRY4, MUC2, AP1S2, LPAR6, S100A10, DDX3Y, CLCA4, PRNP, MX2, AQP3, ITIH5, ATF3, EIF5, FAM222B, MAN2A1, DUOX2, TRIP12, ARMCX3, KRT81, NPIPB3, SERPINA5,
S100A9, MDM2, CTSE, PKD1P1, EGR2, CA8, HSPB8, FAM30A, CHN2, IER5, CHP1, TNFRSF21, DUSP5, OGA, CDKN1A, SSX1, LAT2, LCN2, RPS6KB1, WIPI1, RBM5, CCL20, FILIP1L, ELL2, CES1,
DTNA, CCL18, SRSF1, MAPK6, TLK2, PER2, JAK1, AGT, PDZK1IP1, NT5E, RBMS1, GPRC5A, GYPC, CRYAB, CSTB, BAZ2B, KHDRBS3, RARRES1, APLNR, SH2B3, AGR2, SETD5, DNAJA1, MUC5AC, GSN,
TCP1, RPS25, CYP3A5, HBEGF, LY6D, DDIT3, GPX3, TPBG, NSA2, MAP7, PSMD12, REG1B, CYTL1, APOD, REV3L, SERPINB3, CDK5RAP3, SCRG1, RNF103, FGB, HEY1, RB1, MAFG, GOLGA8H, RAB5A,
CCN2, TMEM176A, CD34, RPL14, STAG3, ITM2A, HEBP2, HSP90AB1, FGF13, POSTN, GLRX, TRIM29, IL6, ZC3HAV1, PLSCR1, DUSP10, LGALS9, FOSL1, DYNLL1, AUP1, SIK1, FXR1, ARHGEF2, TENT5A

Set: NDUFA12
NADH dehydrogenase (ubiquinone) 1 alpha subcomplex, 12. This gene encodes a protein which is part of mitochondrial complex 1, part of the oxidative phosphorylation system in mitochondria. Complex 1 transfers electrons to ubiquinone from NADH which establishes a proton gradient for the generation of ATP. Mutations in this gene are associated with Leigh syndrome due to mitochondrial complex 1 deficiency. Pseudogenes of this gene are located on chromosomes 5 and 13. Alternative splicing results in multiple transcript variants. [provided by RefSeq, Apr 2012] (NCBI Entrez Gene Database, 55967)
Link: https://ncbi.nlm.nih.gov/gene/55967
